Set: diphemanil metilsulfate-4416
Species: Homo sapiens
Database: Enrichr library Old CMAP
Set type: genes differentially expressed after treatment with a drug or compound
Resource: http://www.broadinstitute.org/cmap/

Up-regulated or higher (100):
ACAN, ADAM5, AFDN, AGER, AGFG1, ARID4B, ASIC1, ASIC2, ATP8A2, BCAN, BHMT2, BOK, BORCS6, C9ORF38, CDC14B, CEP135, CHM, CHRNA2, CNN1, CPLX2, CPN2, CSGALNACT1, DEPDC5, DGCR8, DNAI7,
DNASE1L2, DYNC1LI2, EDA, ENOX2, ENPP2, EXOSC1, FRMD1, GABBR1, GM2A, GMPR, HAND1, HBEGF, HCFC2, HECW1, HERC2P3, HEY2, HNRNPDL, HOXD11, HROB, IL18, ITM2C, ITPR1, KLK15, LOC100286895, MAGEA5P,
MARK4, MED25, MET, METTL16, MORN1, MS4A1, MYCNOS, NALF1, NDUFA2, NFIB, NR3C2, NYX, OSGIN2, PCDHB6, PDE4C, PFKFB2, PLPBP, PMFBP1, PPARD, PTGER2, REL, RLN1, RNF5, RPL7, SC5D,
SCUBE3, SEMA4G, SERPINE1, SH3BP2, SIRPA, SLC19A1, SPAG8, SPEG, SPRR1B, SPTBN2, STUM, SULT4A1, TAS2R1, THTPA, TIMP3, TM4SF5, TMEM212, TSC22D2, TYRP1, UTP18, VWA5A, ZER1, ZFP64, ZNF205-AS1, ZNF236

Down-regulated or lower (100):
RPAP2, BIN3-IT1, IFI27, CFAP45, TAOK1, S100A9, CLCN6, PODNL1, HIRA, MX2, GNG7, ALS2CL, OAS1, LOC729164, CUZD1, GABRB2, TCEAL2, IFIT1, LGALS4, PRSS53, LOC100272228, FKBP1B, MAGI1, FGF13, RPH3A,
EMID1, ACSL4, CRABP1, KIT, NAA80, TUBA4B, NIPSNAP3B, AMH, GFPT2, H1-3, HSPA1L, GPR143, GNG4, ARPIN, MMP15, LRFN4, SPINK5, TENT5C, ARHGEF17, RORC, YY2, UNC119, CPTP, RIGI, VWA1,
CCDC25, TBL1Y, NPY4R, IRF9, RHOBTB2, ITGA3, LOC100134713, IRF2BP1, BHLHE41, IL1RAPL2, TBC1D2, PCDHB3, LOC100291860, SPRR2B, TSC22D4, SPINK1, GPR3, AP1S1, DSPP, OAS3, TRPC5, RNF2, KCNK12, EN2, PLEKHF1,
INO80D, TAS2R10, ERN2, DGKQ, DOC2A, KCNMB3, PAK6, ADAM2, MFSD11, ZNF574, PDE6C, ELP6, CBX7, CACNA2D2, TEAD3, FGL1, EEF2KMT, CRIP1, DIXDC1, GPC3, MICAL1, NHEJ1, PADI3, CPNE7, BAX
